Organism: Homo sapiens
Source: Enrichr library LINCS L1000 Chem Pert
Set type: genes differentially expressed after treatment with a drug or compound
Resource: https://clue.io/

Up-regulated or higher (115):
- ABCC8 (ATP binding cassette subfamily C member 8)
- ACOX1 (acyl-CoA oxidase 1)
- ACOX3 (acyl-CoA oxidase 3, pristanoyl)
- ADAMTS2 (ADAM metallopeptidase with thrombospondin type 1 motif 2)
- ADD3 (adducin 3)
- ADO (2-aminoethanethiol dioxygenase)
- AHCYL2 (adenosylhomocysteinase like 2)
- AIRIM (AFG2 interacting ribosome maturation factor)
- ALAS1 (5'-aminolevulinate synthase 1)
- ALDOB (aldolase, fructose-bisphosphate B)
- ANGEL2 (angel homolog 2)
- ANP32A (acidic nuclear phosphoprotein 32 family member A)
- ANXA7 (annexin A7)
- AOC2 (amine oxidase copper containing 2)
- APIP (APAF1 interacting protein)
- APOE (apolipoprotein E)
- ARF3 (ARF GTPase 3)
- ARHGAP11A (Rho GTPase activating protein 11A)
- ARID1A (AT-rich interaction domain 1A)
- ARNT (aryl hydrocarbon receptor nuclear translocator)
- ASS1 (argininosuccinate synthase 1)
- ATP5MG (ATP synthase membrane subunit g)
- ATP6V0A1 (ATPase H+ transporting V0 subunit a1)
- ATP6V0A2 (ATPase H+ transporting V0 subunit a2)
- ATXN2L (ataxin 2 like)
- BABAM2 (BRISC and BRCA1 A complex member 2)
- BAP1 (BRCA1 associated deubiquitinase 1)
- BAX (BCL2 associated X, apoptosis regulator)
- BBS1 (Bardet-Biedl syndrome 1)
- BEX4 (brain expressed X-linked 4)
- BFSP2 (beaded filament structural protein 2)
- BMP3 (bone morphogenetic protein 3)
- C9orf40 (chromosome 9 open reading frame 40)
- CALCRL (calcitonin receptor like receptor)
- CCKBR (cholecystokinin B receptor)
- CCNA1 (cyclin A1)
- CCNA2 (cyclin A2)
- CCNC (cyclin C)
- CD164 (CD164 molecule)
- CDK13 (cyclin dependent kinase 13)
- CDKN2A (cyclin dependent kinase inhibitor 2A)
- CDS2 (CDP-diacylglycerol synthase 2)
- CFAP298 (cilia and flagella associated protein 298)
- CGREF1 (cell growth regulator with EF-hand domain 1)
- CHML (CHM like Rab escort protein)
- CHRD (chordin)
- CIB2 (calcium and integrin binding family member 2)
- CLEC4A (C-type lectin domain family 4 member A)
- COCH (cochlin)
- COL1A1 (collagen type I alpha 1 chain)
- CRH (corticotropin releasing hormone)
- CS (citrate synthase)
- DBH (dopamine beta-hydroxylase)
- DDX52 (DExD-box helicase 52)
- DHRS12 (dehydrogenase/reductase 12)
- DIMT1 (DIM1 rRNA methyltransferase and ribosome maturation factor)
- DLK2 (delta like non-canonical Notch ligand 2)
- DMTN (dematin actin binding protein)
- DNASE1L3 (deoxyribonuclease 1L3)
- DR1 (down-regulator of transcription 1)
- DST (dystonin)
- DUSP1 (dual specificity phosphatase 1)
- EDA (ectodysplasin A)
- EPS15L1 (epidermal growth factor receptor pathway substrate 15 like 1)
- F7 (coagulation factor VII)
- FBXO24 (F-box protein 24)
- FGFR2 (fibroblast growth factor receptor 2)
- FKBP3 (FKBP prolyl isomerase 3)
- FLII (FLII actin remodeling protein)
- FSTL3 (follistatin like 3)
- FZD1 (frizzled class receptor 1)
- FZD9 (frizzled class receptor 9)
- G3BP1 (G3BP stress granule assembly factor 1)
- GADD45A (growth arrest and DNA damage inducible alpha)
- GATD3 (glutamine amidotransferase class 1 domain containing 3)
- GHR (growth hormone receptor)
- GNAI3 (G protein subunit alpha i3)
- GOLGA1 (golgin A1)
- GRIN2D (glutamate ionotropic receptor NMDA type subunit 2D)
- HAB1
- HCG4B (HLA complex group 4B)
- HNRNPL (heterogeneous nuclear ribonucleoprotein L)
- HRH3 (histamine receptor H3)
- IGFBP1 (insulin like growth factor binding protein 1)
- IGHM (immunoglobulin heavy constant mu)
- KIAA0753 (KIAA0753)
- KRT10 (keratin 10)
- LST1 (leukocyte specific transcript 1)
- MAP3K4 (mitogen-activated protein kinase kinase kinase 4)
- MELK (maternal embryonic leucine zipper kinase)
- MLLT11 (MLLT11 transcription factor 7 cofactor)
- MMP1 (matrix metallopeptidase 1)
- MPIG6B (megakaryocyte and platelet inhibitory receptor G6b)
- MTERF3 (mitochondrial transcription termination factor 3)
- NOLC1 (nucleolar and coiled-body phosphoprotein 1)
- NPY (neuropeptide Y)
- NRF1 (nuclear respiratory factor 1)
- NRG1 (neuregulin 1)
- P4HTM (prolyl 4-hydroxylase, transmembrane)
- PAGR1 (PAXIP1 associated glutamate rich protein 1)
- PATJ (PATJ crumbs cell polarity complex component)
- PLPBP (pyridoxal phosphate binding protein)
- PLS1 (plastin 1)
- POP7 (POP7 ribonuclease P/MRP subunit)
- PSMA7 (proteasome 20S subunit alpha 7)
- PTPRC (protein tyrosine phosphatase receptor type C)
- RNH1 (ribonuclease/angiogenin inhibitor 1)
- TAF9B (TATA-box binding protein associated factor 9b)
- TCP11L1 (t-complex 11 like 1)
- TEDC2 (tubulin epsilon and delta complex 2)
- VCAM1 (vascular cell adhesion molecule 1)
- WASHC3 (WASH complex subunit 3)
- WIPI1 (WD repeat domain, phosphoinositide interacting 1)
- ZC3H7B (zinc finger CCCH-type containing 7B)
- ZNF586 (zinc finger protein 586)

Down-regulated or lower (114):
AAK1, AASDHPPT, ACD, ACSF2, ACTR2, ADM, AIMP2, AK2, ALDH3A2, ALDOB, ALX3, AOX1, APOBEC3G, ARAP2, ARHGAP25, ASGR1, ASMT, ATP2A3, ATP6V0C, ATXN1, AUP1, B3GALT1, BAHCC1, BBIP1, BLK,
BMP4, BMP6, BNC2, CACNA1I, CASP1, CBLB, CCDC15, CDKN1C, CETN3, CHD3, CLN5, CMAS, CNOT4, COX7A2, COX7B, CRB1, CTRL, DCAF11, DDX3X, DICER1, DMAC2L, DNAH17, DNAI2, DNAJC4, DSP,
ELK4, ERAP1, EXOSC4, EYA2, FBXO11, FDFT1, FGA, FHL1, FRMPD4, GABRR2, GAPDH, GAS2, GHITM, GNL3L, GNPDA1, GPAA1, HLA-DMA, IFNAR1, IPO7, IPO9, ITFG2, ITGA8, JMJD6, JPT2, KBTBD2,
KCNA6, KCND3, KDELR2, KDM4A, LDB3, LINC01565, LOC100170939, LRP10, MAPK13, METTL4, MOG, MYO1F, NMT1, NOC2L, NOSIP, NPAS2, NPR2, NR3C1, OR7C1, P2RY13, PCM1, PIGV, POLR2E, PPID, PRL,
PUS7L, RAC2, RFX5, RPAP1, SGF29, SH3BP5, TMCO1, TSPAN4, TSSK2, TUBB6, USP14, XBP1, YME1L1, ZNF148

Gene list: CPC019 A549 6H-trichostatin a-10.0
